Organism: Rattus norvegicus
Source: Enrichr library DrugMatrix
Set type: genes differentially expressed in rat or human cells and tissues after a compound
Resource: https://ntp.niehs.nih.gov/drugmatrix/

Up-regulated or higher (312):
P4hb, Cyp3a23-3a1, LOC366772, Tmem50a, Psmb10, Rpl39, Gne, Numb, Hacl1, Uox, Crem, Rheb, Pemt, Apoe, Psmd6, Pfkfb1, Eif2s1, Rpl32, Rarres2, Atp5pb, C1h11orf58, Ces1c, Abcc6, Ctsh, Gtf2b,
Wfdc2, Unc5a, Nrep, Amacr, Cmbl, Tmbim6, Npm1, Ppp1cc, Fbp1, Dnase1l3, Fah, Id3, Stmp1, Prkd3, Orm1, Cox19, Tnfrsf9, Ccs, Tor1a, Mcee, Ephx1, Sumo3, Aox1, Slc27a2, S100b,
Cyp2c22, Lamp1, Sparc, Acox2, Mrpl17, Lamtor1, Proc, Kcnmb1, Copb2, Dpyd, Psmb3, Apoa1, Pi4kb, Baat, Slco2b1, Ciao2a, Rpl10a, Fkbp1a, Dhrs1, Comt, Ppp4r3a, Nudt16l1, Ptgr1, Otc, Fmo1,
Pebp1, Hacd2, Cldn3, Prdx4, Ppp1ca, Ddx1, Tnfsf12, Pnp, Urah, G6pd, Eif5, Stac3, Cdc42, Aspg, Cpb2, Cp, Dpys, Pigu, Mat1a, Lsr, Psmb9, Slc10a1, Eci3, Ctsc, Mtor,
Cd302, Scp2, Csde1, Rpl6, Nedd4, Enpp2, Usp18, Ythdf3, Erp29, Rpl29, Lrp1, Btf3, Msmo1, Tuba1b, Abhd14b, Fabp7, Usp5, Slc7a7, Samm50, Abca8a, C8b, Apoc1, Cpt1a, Grhpr, Pdia3,
Cyp2a2, Dio1, Ces1e, Tpt1, Acaa1b, Sds, Pgrmc1, Btbd2, Atp5mc2, Gstp1, Ang, Enpep, Spcs3, Rnaset2, Slpi, Slc7a9, Prdx2, Iah1, Pdia4, Abcb11, Cth, Cops9, Rcl1, Hsd17b2, CES5,
Mtarc1, Fth1, Ipo7, Lgals3, Klkb1, Cox7a2l, Col18a1, Azgp1, Ndufb8, Trap1, Psmc4, Rps15, Desi2, Manf, Hand1, Rps3a, Hoga1, Nme3, Acta2, Slc37a4, Gstm1, Gsta3, Nedd8, Ca3, Tmlhe, Alox15,
Ugt2b15, Ostf1, Emc3, F5, Hspa8, Slco1a1, Lcat, Bach1, Pts, Cyp2e1, Cmtm7, RT1-Da, Kansl2, Rnf5, Nit1, Tmed10, Plac8, Src, Eef1b2, Hsd17b6, Gemin6, Itm2c, Polg2, Serpina3m, Ccr5,
Dpep1, Hadh, Rarb, Srd5a1, Myd88, Sec22b, Serpina11, Akr1d1, Haao, Aif1, Polr2c, Etfb, Slc19a1, Polr2i, Galnt5, Plg, Slc22a7, Sult1b1, Slc66a2, Slc2a2, Bcas2, Mgst1, Nme1, Tat, Swi5,
Alb, Uso1, Tnfaip1, Cavin3, Herpud1, Acp3, Cyp51, Atp6v1c1, Prdx1, Mat2b, Ubl4a, Prodh2, Acad8, Slc25a4, Kif2c, Maf1, Cfi, Tpsb2, Rpl18, Ypel3, Igfbp3, Rps11, Eif4a1, Gadd45a, Srsf5,
Echs1, Gc, R3hdm2, Nr1h4, Sar1b, Serping1, RGD1561181, Stim1, Bsg, Isca2, Abcc2, Serpina3n, Arl1, Trappc6a, Nr3c1, Mtch2, Wdr5, Fgb, Mrps25, Psme1, Vkorc1, Stat2, Utp4, Bloc1s2, LOC100912041,
Selenop, Adss2, C18h18orf32, Pxmp2, Rnls, Clpp, Prph, Vps29, Ier2, Rraga, Asgr2, Serpind1, Creg1, Nipsnap1, Sdf2l1, Npc2, Pklr, Fahd1, Sigmar1, C9, Naxe, C4bpa, Slc17a5, Mrps24, Hpn,
Tst, Sdc2, Aph1a, Cpn1, Cyp2c11, Arf5, Khk, Map2k5, Cmc1, Bet1, Cyb5a

Down-regulated or lower (288):
Aadat, Acaa2, Acadl, Acsl1, Acss2, Adora3, Adtrp, Auh, Ahcy, Aifm1, Akr1a1, Akr1c14, Akr7a3, Alcam, Aldh3a2, Ankrd13c, Apcs, Apoa5, Araf, Arf4, As3mt, Asgr1, Asic3, Atp1b1, Atp2b1,
Atp5f1a, Atp5mc3, Atp5mf, Atp6ap2, Babam2, Banf1, Bkgd, C13h1orf115, C2, C3, C4bpb, Canx, Capn15, Carhsp1, Cbs, Ccl6, Cd63, Cd74, Cdc50a, Cdo1, Cdv3l1, Cela1, Cept1, Chpt1, Chst10,
Clta, Cops6, Copz1, Cox5a, Cpne3, Cpt2, Creld2, Ctsf, Cxcl12, Cxxc5, Cyp1a2, Cyp2c6, Cyp3a18, Cyp7a1, Ddc, Decr1, Depp1, Dgat2, Dhtkd1, Diaph1, Dnaja2, Dnpep, Dpp4, Dusp3, Ebp,
Ehhadh, Ei24, Enpp3, Erlin1, Esd, Ethe1, Fabp1, Fads1, Fetub, Fmo5, Fyttd1, G0s2, G6pc1, Gamt, Gars1, Gbe1, Gckr, Gclc, Gclm, Ghdc, Glod5, Gls2, Glul, Grpel1, Gsta2,
Gstt3, Guk1, Hao2, Havcr1, Hectd1, Hmga2, Hmgn1, Hp, HSD3B, Hspa5, Hspe1, Ibsp, Icam1, Immt, Inmt, Ip6k1, Irak1, Itih3, Itih4, Kank1, Kcna2, Kdelr2, Lage3, Ldha, Ldhal1,
Lhpp, Lman1, LOC100125365, LOC120102456, Ltap1, Lypla1, Lypla2, Macrod1, Macroh2a1, Mag, Maob, Marchf6, Mdh2, Med1, Mfn2, Mgat4b, Mif, Mmp2, Mpc1, Mpnd, Mrpl28, Mrps23, Mrps33, Mrps35, Mrps5,
Mrps7, Mxd4, Ndufa3, Ndufa5, Ndufb5, Nfe2l2, Nfib, Ninj1, Nipsnap3a, Nlgn2, Nme2, Nptxr, Nr1h3, Oaf, Osgin1, Pabir1, Pacc1, Pah, Park7, Pcbp1, Pccb, Pck1, Pdia5, Pecr, Perp,
Pgam1, Pgap6, Pgcka1, Pgk1, Phb2, Pigr, Pitpnb, Plbd2, Plpp3, Pmpca, Pnrc1, Pon1, Pon2, Pop5, Popdc2, Ppp1cb, Ppp1r3c, Psma5, Psma6, Psmb4, Psmb7, Psmd2, Psmd4, Rab5if, Rack1,
Rad23b, Rai14, Ran, Rbbp7, Rbis, Rbp1, Reep6, Retsat, Rfc1, RGD1564906, RGD1565157, Rida, Rnase4, Rnasek, Rpl23, Rps19, Rps20, Rps8, Rpsa, Rrp7a, S100a16, Scn4a, Sdcbp, Selenbp1, Selenof,
Serpina10, Serpina3c, Sert1, Shfl, Shmt2, Slc19a2, Slc25a25, Slc39a8, Slc6a13, Smad5, Snw1, Son, Spon2, Spp2, Stard7, Sts, Stt3b, Sub1, Sult1a1, SULT1C1, Sult2a1, Tacr1, Tagln2, Tbce, Tcp1,
Tfam, Tgoln2, Timm10, Tln2, Tm9sf2, Tmed7, Tmed9, Tmem150a, Tmem205, Tmem256, Tmem97, Tmub1, Tram1, Trappc13, Tsc22d1, Tsen34, Tspan12, Tubb4b, Txn1, Txndc15, Uba2, Ubl3, UGT1A6, Upb1, Uqcrc2,
Uqcrh, Urod, Vdac2, Vdac3, Vegfa, Vps51, Vtn, Xpo7, Xylb, Zc3h15-ps3, Zfand6, Zfp260, Zfp36l1

Gene list: Azithromycin-50 mg/kg in Water-Rat-Liver-5d
